Organism: Mus musculus
Source: Enrichr library RNAseq Automatic GEO Signatures Mouse
Set type: genes differentially expressed between conditions of a GEO RNA-seq study

Up-regulated or higher (250):
1700001K19Rik, 2510002D24Rik, A630010A05Rik, Abcb6, Acadvl, Acss1, Adarb2, Adcy4, Adgrl2, Aicda, Akr1c18, Anapc16, Angptl4, Ano4, Arhgef3, Arl3, Atf3, Atp8b5, Atxn7l2, AW554918, Axl, B3galnt2, Bambi, Bbc3, Bcl11a,
Bcl7c, Btbd2, Btrc, Camk2b, Casp12, Cbfa2t2, Cbx3-ps6, Ccdc142, Cd300a, Cd300ld5, Cd55b, Cdk5rap1, Cecr2, Cep85, Chd9, Chn2, Chst7, Chtop, Cirbp, Clec4b1, Cnbd2, Col4a2, Coro2b, Cplx2, Cxcl9,
Cysltr2, Ddit3, Depp1, Dgcr6, Dkkl1, Dlc1, Dlgap1, Dll1, Dnase1l3, Dok4, Dpm1, Edaradd, Epb41l3, Ephb2, Ephb4, Erbb2, Ets2, Fam174b, Fam204a, Fas, Fbxl15, Fbxo24, Fbxo8, Fcgrt, Fcna,
Fgd2, Flt4, Foxn3, Foxq1, Foxr1, Fth-ps2, Fxyd6, Gas6, Gata2, Gata3, Ginm1, GM10717, GM10721, GM10800, Gm12057, Gm12895, Gm12896, Gm13340, Gm14335, Gm15280, GM15662, Gm15710, Gm16042, Gm16588, Gm21596,
Gm28437, Gm4735, Gm4791, Gm5526, Gm5884, Gm6882, Gm7206, Gpm6a, Gpr141b, Grm2, H1f0, H2-D1, H2-T11-ps, H2ac12, Hcar2, Hes1, Hspg2, Ighv1-39, Ighv1-66, Ighv10-1, Ighv2-2, Ighv2-9, Ighv5-17, Ighv6-3, Ighv7-1,
Ighv7-3, Ighv8-12, Igkv13-84, Igkv2-109, Igkv2-137, Igkv4-57, Igkv5-43, Igkv8-19, Igkv8-30, Igkv9-120, Iglv1, Il12a, Il1rl1, Itgb7, Jakmip1, Kcnrg, Klf11, Klf4, Klrk1, Lama5, Lars2, Lemd2, Lipc, Lrrc51, Magea13,
Magi1, Map1b, Me3, Mfng, Mrip-ps, Mrpl14, Mrpl30, mt-Co2, Myzap, NAT6, Nat8f1, Nectin3, Nid1, Nrcam, Nrep, Nudt18, Otoa, Pck2, Pdzd2, Pex13, Pex16, Pfdn6, Pik3c3, Pik3ip1, Pmaip1,
Pms1, Poln, Polr1h, Psg29, Ptp4a3, Ptpn14, Rab3ip, Rabgap1l, Ranbp17, Reep1, Reln, Rnase6, Rnaset2a, RP23-328F3.4, RP23-402O17.1, RP23-9C19.1, Rpl18a, Rpl27-ps3, Rpl37, Rpl9, Rps13, Rps14, Rps27, Rps27a, Rps3,
Rsl24d1, Rtn4rl1, Rtp3, Rwdd2a, Samd4, Sdf2, Sema3f, Sema4b, Sema6a, Sgce, Sh3pxd2a, Siglecl2, Skp1, Slc13a4, Slc23a1, Slc46a3, Slc52a2, Slc6a4, Slco2a1, Smco4, Snrpg, Spg21, St6galnac3, Susd3, Syde1,
Tead1, Tent2-ps1, Thap3, Thbs1, Tlr11, Tmem123, Tmem132e, Tmem161a, Tmem234, Tmtc1, Trim17, Txnl4a, Ubxn1, Ugt1a6b, Uty, Vrk2, Wdfy1, Wnt2b, Wsb1, Xpa, Zc3h10, Zfp300, Zfp784, Zfpl1, Zxda

Down-regulated or lower (249):
4932414N04Rik, Abhd11, Acin1, Acvr1b, Adam15, Adamts10, Alg6, Amd1, Amd2, Ammecr1, Ankrd11, Anks3, Anxa11, Anxa2r1, Aoah, Aoc2, Ap2b1, Ap2m1-ps, Ap4e1, Ap5s1, Apip, Apol7e, Arcn1, Arhgef11, Art2a,
Atg16l1, Atrnl1, AW822252, Bcl3, Bicd2, Bptf, Bscl2, Cacna1c, Caps2, Cars2, Ccdc152, Cd300e, Cdan1, Cdk12, Cdv3, Celf1, Cenatac, Cep250, Cep70, Chd2, Clec9a, Copg1, Cstf3, Cuta, Cyp4x1,
D17H6S53E, Dcp1a, Ddi2, Dennd2c, Derl3, Crp, E2f4, Efcab14, Elmo1, Elovl1, Eml1, Entpd7, Ephx2, Eps8l1, Etl4, Exd1, Eya3, Fancf, Fbxw10, Fcor, Fhl3, Fkbp15, Foxk2, Fundc1, Gas7,
Gimap9, Glb1l, GM10038, Gm10045, Gm10643, Gm10705, Gm11331, Gm11699, Gm12161, Gm12397, Gm15515, Gm16353, Gm18186, GM20388, Gm20431, Gm20605, Gm20775, Gm20900, Gm21370, GM21962, Gm21981, Gm2223, Gm3755, Gm4202, Gm42669,
GM42688, Gm42927, Gm43110, Gm44126, Gm44245, Gm45038, Gm6741, Gm6863, Gm7887, Golga3, Gon4l, Gpr84, Gramd1b, H2bc4, Hal, Hcfc1, Heatr6, Hexd, Hfe, Hif1an, Hip1, Hipk2, Ighv1-47, Ighv2-9-1, Igkv10-94,
Igkv12-89, Igkv19-93, Igkv4-55, Igkv4-57-1, Igsf11, Il23r, Itpkb, Klf7, Klrb1c, Kri1, L3hypdh, Lhfpl2, Lilra5, Lrig1, Lrmda, Lrrc7, Lrrn4cl, Lxn, Map3k20, Mcm8, Micall2, Mindy2, Mis12, Mnd1, Mrpl41,
Mrpl49, Mrps15, Mms19, Myo9b, Ncoa6, Ndnf, Nek11, Nisch, Nkain1, Nrap, Nras, Nsd1, Ntn4, Nucb1, Nudt1, Nxpe4, Ofcc1, P3h3, Pcsk2, Pde1b, Pfas, Pign, Plec, Plekhg1, Pmvk,
Polr2d, Ppp1r36dn, Prdm10, Proser1, Prpf38b, Prr14l, Prune2, Ptgir, Ptpn3, Ralgps1, Rbm5, Rec114, Rhbdf2, Rnf185, Robo1, Ropn1l, Rps13-ps2, Rps27rt, Rreb1, Rsrp1, Safb2, Samd4b, Sec14l2, Sec16a, Sec24c,
Sema6b, Serpinc1, Setd5, Sfxn1, Sh2b2, Sh3glb2, Shmt1, Sik2, Slc15a2, Slc25a27, Slc37a3, Sltm, Smarca4, Smarcc2, Sp140l2, Spen, Spon1, Srpk1, Tbc1d31, Tia1, Tincr, Tlcd1, Tmc3, Tmem273, Tnfrsf10b,
Tnfsf13, Tnrc6a, Tppp3, Trappc1, Trim43b, Trip11, Ttc41, Ubap2, Ube4a, Ubp1, Uxs1, Vcp-rs, Yeats2, Zbtb18, Zdhhc9, Zfp142, Zfp609, Zfp697, Zfp715, Zfp719, Zfp85, Zfp971, Zfp972, Zfp989

Gene set: Engulfment Elmo1 Neutrophils Arthritis GSE122412 1
Study: GSE122412
